# Simvastatin-15 mg/kg in Corn Oil-Rat-Liver-1d

Organism: Rattus norvegicus
Source: Enrichr library DrugMatrix
Set type: genes differentially expressed in rat or human cells and tissues after a compound
Resource: https://ntp.niehs.nih.gov/drugmatrix/

Up-regulated or higher (316):
Eif2s1, Serpina3m, Arhgef7, Rpl39, Orm1, Psme1, Dapk1, Sparc, Asgr2, Atp6v1c1, Ctsl, Pold4, Psma4, Ugt2b15, Cpb2, Apoa1, Stat3, Rab17, Kmt2b, Acbd6, Hprt1, Spon2, Cyb5a, Cyp1a2, Hspa8,
Smad5, Ndufb7, Mat1a, Gpr176, Gnmt, Psma6, Mgat1, Tacr1, Psmd9, Npy1r, Ywhag, Pemt, Rpl10a, Osbpl9, Kcnn4, F5, Ftcd, Slc27a2, Abhd14b, Mrnip, Cox14, Rpl10, Leng9, Gc, Acaa1b,
Grpel1, Vps51, Tln2, Mapk14, Adam10, Tnf, Rps20, Glyatl2, Cmbl, Khk, Anapc2, Abtb2, Mgmt, Ak3, Pkd2, Cyp8b1, Uox, Slc7a9, Psmc4, Aanat, Acox2, Hadhb, Adra2b, Usp3, Hrg,
Fth1, Rbms3, Vps33b, Apoc1, Foxa3, Ypel3, Vom2r40, Nptxr, Spp2, Ibsp, Mat2b, Pip5k1c, Pnpla2, Stx1b, Slc7a7, Shmt2, Trappc6a, Slc7a12, Ang, Pbld1, Mbl1, Eef1b2, Atp5po, Rps6, Banf1,
Pnck, Adra1b, Nit1, Copb2, Nipsnap1, Chpt1, Gatad2b, Fuca1, Serf2, Polr2i, Aipl1, Pigu, Abcb11, Rbm25l1, Ppp1ca, Ghdc, Vdr, Sult1a1, Mtarc2, Tmt1a, Hmga2, C9h2orf69, Pck1, Puf60, Cdh1,
Acaa2, Mrps5, Cd14, Cyp2a2, Adra1d, Or7a38e, Pth2r, Gdf15, C8b, Arhgap8, Mbd3, Isca2, Fabp7, Btf3, Dpys, Cela1, Odc1, Crmp1, Cyp3a23-3a1, Smpdl3a, Alb, RGD1565889, Jtb, Ppm1f, Sult1b1,
Faap24, Acox1, Ccng1, Txnip, Pgap6, Lrp11, Acsl4, Hrh3, Cp, Grhpr, Haao, C5h1orf50, Psmd6, Rps3a, Rps11, Pfkfb1, Ccr5, Hacl1, Eif4a1, Psmb3, Rrp7a, Rab29, UGT1A6, Olr1, Npm1,
Ankrd54, Peli1, Asic3, Nr0b2, Amfr, Trir, Igfbp2, Col18a1, Churc1, Cd302, Sar1b, Arg1, Wbp1l, Fh, Zfp36l1, Arf5, Eif3h, Use1, Hspb3, Srrm2, Tpsb2, Cpt1a, Cisd3, Plekhf1, Prpsap2,
Gss, Serpina3n, B3gnt7, Zeb1, Capn15, Nedd4, Grm7, Acadl, Decr1, Hsd17b10, Psmc1, Atp7b, Cyp2e1, Creg1, Pcp4l1, Fhl2, Lrpprc, Zfp280d, Serpini2, Hadh, Zp3, Cisd1, LOC679725, As3mt, Capn9,
Vamp4, Bola1, Hspe1, Prkd3, Apoe, Arl1, Rai14, Cfi, Ptpn7, Perp, F10, Map2k5, Slc17a5, Gsta3, Pah, Cyp2c6, Nradd, Lsr, Katnbl1, Naxe, Adamtsl4, Acp3, Ces1c, Rps17, Tnfrsf11b,
Acadvl, S100b, Fbp1, Mcpt1, Cyp17a1, Atp5f1c, Ugp2, Proc, Nrbp2, Emc3, Retsat, Prodh1, Nsa2, Adora1, Vnn1, Usp2, Sult1e1, Trnt1, Azgp1, Rpl32, Ndufb8, Degs1, Sycn, Tmem14c, Ncl-ps1,
Gfra3, Acsm2, Slpi, Sars1, Ephx2, Fmo1, Slc25a33, Dnase1l3, Cdkn1a, Cyp3a18, Psmd3, Lcat, Eef2, Bsg, Myd88, Ehhadh, Sdc2, Slc22a7, Sh2b1, Ndufa5, Ncoa3, Fetub, Sephs2, Cdc45, Id3,
Inmt, Ap2b1, Rps15, Cdo1, Fkbp5, Eif3g, Herpud1, Mgat3, Grem1, Marf1, Kcna2, Amacr, Dhrs1, Ptgis, Clu, P2rx2

Down-regulated or lower (284):
Aadac, Aadat, Abcc2, Abi1, Acadm, Acly, Acp2, Acsl1, Acsl3, Acss2, Acy1, Adh1c, Adi1, Adipor2, Adora3, Adtrp, Ahcy, Akr1c14, Akr1d1, Akr7a3, Aldh16a1, Aldh3a2, Ammecr1l, Ankrd13c, Apcs,
Apoa5, Arap1, Asgr1, Atp5f1a, Atp5mc1, Atp5mc3, Atp6ap2, Avpr1a, Baat, Babam2, Bcap31, Bckdhb, Bkgd, C13h1orf115, C18h18orf32, C1qa, C2, C3, C4bpa, C4bpb, C9, Ca3, Calm2, Canx, Carhsp1,
Cavin3, Ccl6, Cd63, Cd74, Cdc50a, Cebpa, Ces1e, Cfl1, Chmp5, Clec4f, Cmpk1, Col4a1, Comt, Copa, Cope, Cops6, Cops9, Copz1, Cox5a, Cox7b, Cpq, Csad, Csrp1, Cth, Ctsc,
Ctsh, Cul3, Cxcl12, Cxxc5, Cyp2c11, Cyp2c22, Cyp51, Cyp7a1, Dctn5, Dctpp1, Dcxr, Ddc, Depp1, Dhtkd1, Dnpep, Dstn, Dynlt3, Ebp, Echdc1, Ei24, Enpep, Ephx1, Erlin1, Erp29, Esd,
Fabp1, Fads1, Fads2, Fasn, Fbxw5, Fdft1, G0s2, G6pc1, Gamt, Gbe1, Gck, Gckr, Gk, Glod5, Glul, Gsta2, Gstm1, Gstt3, H1f0, Hacd2, Hao2, Hmgcr, Hmgcs1, Hmgn1, Hnrnpm,
Hp, Hsd17b6, HSD3B, Hspa5, Icam1, Idi1, Itih3, Itih4, Kctd6, Ldha, Ldhal1, LOC100910973, LOC120101643, LOC685548, Ltbp4, Mal2, Maob, Mdh2, Me1, Mgat4b, Micos10, Mif, Mpdu1, Mrpl15, Mrps7,
Msmo1, Mtarc1, Mvd, Mvk, Myh9, Napa, Ndufb5, Nfe2l2, Nipsnap3a, Nit2, Nlgn2, Nme2, Notch2, Nr1h4, Nrep, Nsdhl, Nupr1, Otc, P4hb, Pabir1, Papss2, Pcbp1, Pdia3, Pdia4, Pdia5,
Pecr, Pgam1, Pgk1, Pgrmc1, Pgrmc2, Phb2, Phlda3, Pigr, Pklr, Plaat3, Pld2, Plg, Plk2, Pmvk, Pon2, Popdc2, Ppa1, Ppp1r3c, Prdx1, Prelid1, Prodh2, Prph, Psmb10, Psmb7, Pyroxd2,
Rab11a, Rarres2, Rbp1, Rcbtb2, Rdh11, Reln, RGD1561181, RGD1564906, RGD1565157, Rida, Rnase4, Rpl12, Rpl23, Rps19, RT1-Da, S100a16, Sc5d, Sdcbp, Sdf2l1, Sdhb, Sdhd, Sec11c, Secisbp2l, Selenof, Selenop,
Selenow, Serp1, Serpina10, Serpina3c, Serpind1, Slc10a1, Slc22a18, Slc25a30, Slc2a2, Slc38a3, Slc39a8, Slc6a13, Slco1a1, Smim14, Snx3, Srd5a1, Srsf11, Srsf5, Ssr2, Stac3, Stmn1, Stt3b, Sub1, Sult2a1, Swi5,
Sypl1, Tars1, Tent2, Tmbim6, Tmed10, Tmed2, Tmed7, Tmed9, Tmem150a, Tmem254, Tmem97, Tram1, Trappc13, Tsc22d1, Tsen34, Tsku, Tst, Tubb4b, Tubb5, Txn1, Tyrobp, Ube2l6, Ubl3, Upb1, Uxt,
Vdac2, Vegfa, Vkorc1, Vps29, Vtn, Wbp2, Wdr83os, Yipf1, Znrf1
